Incomplete Radiofrequency Hinders Pd-1 GSE138224 1
Mus musculus, Enrichr library RNAseq Automatic GEO Signatures Mouse

Study: GSE138224
Set type: genes differentially expressed between conditions of a GEO RNA-seq study

Up-regulated or higher (250):
Cttnbp2nl, Ubd, Gm15387, Defb41, Dnaja1, Bcl2a1b, Rpp25l, Acat1, Hck, Gm773, Cltc, Slc2a6, Arf2, Gzmg, Psmc6, Cmtr2, Cysltr1, Sdcbp, Dtwd1, Tfrc, Selplg, Akr1c12, Ctla2b, Acod1, Ccl7,
Arpc3, Dhx29, Slc15a3, Gm43802, Ptpn1, Lcp2, Gmfg, Slamf9, H2-M3, Timm10, Eif1a, Pid1, Bmp3, Parvg, Zfp985, Cxcl11, Crnkl1, Amot, Gzmf, Mrc1, Aoah, Cyba, Il2ra, Bcl2a1d, Rbm12,
Upp1, Nfkbie, Slfn2, Cxcl10, Aco1, Coil, Psap, Rbm34, Gzma, Ctss, Hcls1, Vwa5a, Csf2rb, Ncf2, Cfap299, Ott, Ankfy1, Vcam1, Coq3, Cd52, Hvcn1, Plxna1, Ranbp2, Psmd10, Fcgr3,
Prpf38a, Cpne3, Nlrp3, Clec4e, Glrx, Nmi, Gvin4, Gosr2, Itgb2, Cmklr1, Cd14, Mtcl3, Prdx5, Sf3b6, Insl6, Gm15127, Gm10230, Emilin1, Nln, Klra2, 2310011J03Rik, Tmod2, Plek, Ube2v2, Dclk1,
Csf1r, Abcf2, Cdkn3, Vmn1r212, Zfp64, Inip, Ptpn6, C1qc, Bcl2a1a, Ifit2, Cfp, Tmem229b, Tlr8, Gm6871, Hebp1, Sgk1, Adcy8, mt-Atp8, Sohlh2, Glipr1, Ppm1f, Hk3, Mpeg1, Parp9, Sirpb1c,
Rassf4, Polr2d, Rpl10, Gzmc, Luzp4, Gm15085, Cul2, Xlr3c, Ptrh2, Trpv2, Pomp, Ctsc, Ticam2, Cnr2, C1qa, Mrpl50, Thoc1, Slamf8, Clec4n, Mrpl32, Myo1g, Prf1, Wdr3, C1qb, Psma2,
Clip2, Sdc2, Fastkd5, Dock2, Gm9531, Cycs, Mmp12, Ms4a7, Apol7e, Dcaf13, Gm15128, Unc93b1, Snw1, Pip5k1c, Fcgr1, Plaat3, Ccl1, Trmt10c, Man2b1, Hspa8, Psme2, Utp23, Kdm1b, Hexb, Zdhhc13,
Slc11a1, Naip2, Tlr2, Bst1, Polr2g, Dppa2, Lbhd1, Blvra, Gbp7, Psmb9, 4921524J17Rik, Psmd5, Gad1, Gzmb, Dph1, Lcp1, Tnfrsf13b, Matn2, Eif3e, Hspa12b, Clec12a, Tap1, Gbgt1, Isg15, Sdhb,
Eif2b3, Entpd1, Tsc22d3, Clec7a, Dok1, Pramel13, Magea8, Casp1, Elp6, Wdr36, Slc11a2, Stx11, Coro1a, Eif4e3, Cyfip1, Parp14, Spint1, Mrpl40, Map2k3, Tyrobp, Mtmr10, Bend3, Rxylt1, Psma4, Cndp2,
Adgre1, Itgal, Bcl6, Rars1, Mageb1, Glod4, Mrm3, Tagap, Naalad2, Nfam1, Cybb, Lilrb4a, Acsm3, Phf11d, Fermt3, Evi2a, Rbm3, Ccr5, Wdfy4, Ccl5, Gm10439, Mageb4, Gtf2f2, Otud6b, Rassf5

Down-regulated or lower (250):
1700073E17Rik, 2410024N13Rik, 2900026A02Rik, 4933427G23Rik, 5730480H06Rik, 6430550D23Rik, A930033H14Rik, AA415398, Abcg4, Acbd4, Acsbg3, Adgra2, Adra1d, Afap1, Agap1, Alkbh5, Amn1, Ankrd35, Anxa9, Arglu1, Arhgap23, Arhgap29, B3galt5, BC022960, BC034090,
Bcl9l, Bco1, Bmp7, Borcs5, Brd8dc, Brf1, Brpf3, Btbd8, C2cd4c, C8a, Ca9, Cacna1e, Ccdc146, Ccdc77, Ccdc85a, Ccnl2, Cdk16, Cdkn2c, Cdr2l, Ceacam20, Cela1, Cfap119, Cfap210, Chd9, Chpf,
Ciz1, Cngb1, Cntnap1, Col6a3, Colgalt2, Cpe, Cpsf4l, Crebzf, Crlf1, Crx, Csgalnact1, Ctrc, Cyp4f13, Dennd10, Dnah17, Dnhd1, Dock6, Efcab12, Efna2, Efnb2, Egln3, Eif1ad19, Entpd4b, Entpd7, Ephb1,
Erdr1x, Esyt2, F8, Fam171a2, Fam227a, Fam89a, Fbxl13, Fbxl6, Fbxo33, Fgl1, Fry, Gabbr1, Gal3st2b, Galnt5, Gatd1, Glrx2, Gm10033, Gm10600, Gm13889, Gm14917, Gm37601, Gm9978, Gnal, Gpr135, Gpr137,
Gpr75, Gprc5b, Gtf2a1, Gtpbp2, H60b, Ppox, Hdac7, Hes7, Hey1, Hoxa10, Hoxa5, Hoxb1, Hoxc6, Hoxc9, Hoxd8, Hoxd9, Hsd17b8, Igf1r, Igfbp3, Inf2, Inhbb, Inpp5a, Insrr, Bri3, Izumo1,
Jade1, Jmy, Jund, Kbtbd3, Kcnj8, Kif21a, Klf5, Kmt5c, Ldb1, Letm2, Lonp1, Lrp10, Lrrc73, Luc7l2, Marcks, Maz, Mbd4, Mdga1, Mdm4, Mei4, Mid1, Mpp3, mt-Nd6, Mxra7, Myocd,
Nanos1, Nckap5, Ndrg1, Nemp2, Nherf2, Nit1, Nlgn2, Nr2c2, Numb, Nupr1, Obsl1, Odad4, Ogt, Onecut2, Or51ab3, Otud5, Ovgp1, P4ha2, Pag1, Pcdhga4, Pcdhga7, Pcdhgb6, Pdgfb, Pdzd7, Pex6,
Pfkfb2, Pik3c2b, Plekhg3, Pnisr, Pnpla6, Pnrc1, Ppp2r3d, Pkd2, Prpsap1, Ptbp2, Ptdss2, Ptms, Ptprs, Reep2, Rgs7bp, Rnf152, Rnf169, Safb2, Sdhaf1, Selenoi, Sema5a, Sfi1, Six2, Slc25a27, Slc35a2,
Slc38a9, Slc44a5, Slc4a3, Slc50a1, Slc7a7, Slit1, Smad7, Sorcs2, Sox12, Sox17, Spaca6, Spata2l, Srek1, Srsf5, Sspo, Stim2, Ston2, Stra6, Suco, Sun2, Syne4, Taf10, Tagln3, Tcte2, Tesk2,
Tle6, Tmem170, Tmem254, Tnnt2, Tpcn1, Trim8, Ttc14, Tulp1, Ube2e3, Upf3b, Vdr, Vxn, Xndc1, Yipf4, Zfand5, Zfp365, Zfp36l1, Zfp444, Zfp672, Zfp697, Zfp791, Zfp964, Zhx2, Zkscan3, Zscan18
